Set: CPC014 NPC 24H-s1042-10.0
Species: Homo sapiens
Database: Enrichr library LINCS L1000 Chem Pert
Set type: genes differentially expressed after treatment with a drug or compound
Resource: https://clue.io/

Up-regulated or higher (73):
- ABHD2 (abhydrolase domain containing 2, acylglycerol lipase)
- ADCYAP1 (adenylate cyclase activating polypeptide 1)
- ADH5 (alcohol dehydrogenase 5 (class III), chi polypeptide)
- ADRA1A (adrenoceptor alpha 1A)
- AHCYL2 (adenosylhomocysteinase like 2)
- AKIRIN2-AS1
- ANGPT2 (angiopoietin 2)
- AOX1 (aldehyde oxidase 1)
- AP3S2 (adaptor related protein complex 3 subunit sigma 2)
- APEH (acylaminoacyl-peptide hydrolase)
- ARFGAP1 (ARF GTPase activating protein 1)
- ASB4 (ankyrin repeat and SOCS box containing 4)
- ASMTL (acetylserotonin O-methyltransferase like)
- ASPN (asporin)
- ASRGL1 (asparaginase and isoaspartyl peptidase 1)
- ATP6V0E1 (ATPase H+ transporting V0 subunit e1)
- B4GALT1 (beta-1,4-galactosyltransferase 1)
- C5 (complement C5)
- CBLL1 (Cbl proto-oncogene like 1)
- CFH (complement factor H)
- CLCNKB (chloride voltage-gated channel Kb)
- COL19A1 (collagen type XIX alpha 1 chain)
- CREBL2 (cAMP responsive element binding protein like 2)
- CRTC3 (CREB regulated transcription coactivator 3)
- CSK (C-terminal Src kinase)
- CTF1 (cardiotrophin 1)
- CTRB2 (chymotrypsinogen B2)
- DECR2 (2,4-dienoyl-CoA reductase 2)
- DEFB1 (defensin beta 1)
- DGAT1 (diacylglycerol O-acyltransferase 1)
- DKK3 (dickkopf Wnt signaling pathway inhibitor 3)
- DPM2 (dolichyl-phosphate mannosyltransferase subunit 2, regulatory)
- DUSP22 (dual specificity phosphatase 22)
- FAM234B (family with sequence similarity 234 member B)
- FBLN2 (fibulin 2)
- GNL3L (G protein nucleolar 3 like)
- GYS1 (glycogen synthase 1)
- IL12A (interleukin 12A)
- IL16 (interleukin 16)
- ITGBL1 (integrin subunit beta like 1)
- KDM5B (lysine demethylase 5B)
- KIF22 (kinesin family member 22)
- KLC2 (kinesin light chain 2)
- LOX (lysyl oxidase)
- MAP2K2 (mitogen-activated protein kinase kinase 2)
- MBNL1 (muscleblind like splicing regulator 1)
- MEIS3P1 (Meis homeobox 3 pseudogene 1)
- MIS18A (MIS18 kinetochore protein A)
- MLNR (motilin receptor)
- MRM2 (mitochondrial rRNA methyltransferase 2)
- MT1G (metallothionein 1G)
- MTMR7 (myotubularin related protein 7)
- MVB12B (multivesicular body subunit 12B)
- NBR1 (NBR1 autophagy cargo receptor)
- NCR3 (natural cytotoxicity triggering receptor 3)
- NRXN2 (neurexin 2)
- PIGB (phosphatidylinositol glycan anchor biosynthesis class B)
- PLXDC1 (plexin domain containing 1)
- PPP1R14B (protein phosphatase 1 regulatory inhibitor subunit 14B)
- PRKAG2 (protein kinase AMP-activated non-catalytic subunit gamma 2)
- PRKX (protein kinase cAMP-dependent X-linked catalytic subunit)
- QTGAL (queuosine-tRNA galactosyltransferase)
- RB1 (RB transcriptional corepressor 1)
- RBKS (ribokinase)
- RBM15B (RNA binding motif protein 15B)
- RFC1 (replication factor C subunit 1)
- RFX1 (regulatory factor X1)
- RRP8 (ribosomal RNA processing 8)
- SEC63 (SEC63 protein translocation regulator)
- SLC35A1 (solute carrier family 35 member A1)
- SQLE (squalene epoxidase)
- SRC (SRC proto-oncogene, non-receptor tyrosine kinase)
- ZNF10 (zinc finger protein 10)

Down-regulated or lower (75):
- BDH2 (3-hydroxybutyrate dehydrogenase 2)
- CADM4 (cell adhesion molecule 4)
- DOCK6 (dedicator of cytokinesis 6)
- ELP5 (elongator acetyltransferase complex subunit 5)
- BCAT2 (branched chain amino acid transaminase 2)
- HFE (homeostatic iron regulator)
- HNRNPA3 (heterogeneous nuclear ribonucleoprotein A3)
- NR2F6 (nuclear receptor subfamily 2 group F member 6)
- DLGAP1 (DLG associated protein 1)
- CLEC1B (C-type lectin domain family 1 member B)
- ARTN (artemin)
- CALR (calreticulin)
- FN1 (fibronectin 1)
- SENP6 (SUMO specific peptidase 6)
- HMGCR (3-hydroxy-3-methylglutaryl-CoA reductase)
- NOS2 (nitric oxide synthase 2)
- TGFBR2 (transforming growth factor beta receptor 2)
- ALDH18A1 (aldehyde dehydrogenase 18 family member A1)
- ADGRB3 (adhesion G protein-coupled receptor B3)
- RADX (RPA1 related single stranded DNA binding protein, X-linked)
- AKAP9 (A-kinase anchoring protein 9)
- CACNA1A (calcium voltage-gated channel subunit alpha1 A)
- HLA-DQB1 (major histocompatibility complex, class II, DQ beta 1)
- CRYBB1 (crystallin beta B1)
- POP4 (POP4 ribonuclease P/MRP subunit)
- NTRK2 (neurotrophic receptor tyrosine kinase 2)
- ATXN10 (ataxin 10)
- CNOT4 (CCR4-NOT transcription complex subunit 4)
- FAM149B1 (family with sequence similarity 149 member B1)
- B9D2 (B9 domain containing 2)
- DHRS2 (dehydrogenase/reductase 2)
- LSR (lipolysis stimulated lipoprotein receptor)
- APOC4 (apolipoprotein C4)
- ADCY2 (adenylate cyclase 2)
- APRT (adenine phosphoribosyltransferase)
- PPIB (peptidylprolyl isomerase B)
- CCDC81 (coiled-coil domain containing 81)
- PIP4K2B (phosphatidylinositol-5-phosphate 4-kinase type 2 beta)
- DAPK2 (death associated protein kinase 2)
- CASP2 (caspase 2)
- CCNA1 (cyclin A1)
- COL11A2 (collagen type XI alpha 2 chain)
- ALDOA (aldolase, fructose-bisphosphate A)
- CALML5 (calmodulin like 5)
- MAPKAPK5 (MAPK activated protein kinase 5)
- ARHGAP25 (Rho GTPase activating protein 25)
- DCUN1D4 (defective in cullin neddylation 1 domain containing 4)
- RAI14 (retinoic acid induced 14)
- HMGCS1 (3-hydroxy-3-methylglutaryl-CoA synthase 1)
- DAPK3 (death associated protein kinase 3)
- AASDHPPT (aminoadipate-semialdehyde dehydrogenase-phosphopantetheinyl transferase)
- ATP6V1D (ATPase H+ transporting V1 subunit D)
- CASP3 (caspase 3)
- TADA3 (transcriptional adaptor 3)
- FBXL12 (F-box and leucine rich repeat protein 12)
- CDKN2D (cyclin dependent kinase inhibitor 2D)
- IL17RC (interleukin 17 receptor C)
- PPIC (peptidylprolyl isomerase C)
- BMP1 (bone morphogenetic protein 1)
- KIFBP (kinesin family binding protein)
- EPM2AIP1 (EPM2A interacting protein 1)
- EGR1 (early growth response 1)
- COPS7B (COP9 signalosome subunit 7B)
- ALDH9A1 (aldehyde dehydrogenase 9 family member A1)
- CPLANE1 (ciliogenesis and planar polarity effector complex subunit 1)
- AKT1 (AKT serine/threonine kinase 1)
- PLEKHH3 (pleckstrin homology, MyTH4 and FERM domain containing H3)
- PPID (peptidylprolyl isomerase D)
- MYL9 (myosin light chain 9)
- BLCAP (BLCAP apoptosis inducing factor)
- CDC25B (cell division cycle 25B)
- EGFL6 (EGF like domain multiple 6)
- AP1S1 (adaptor related protein complex 1 subunit sigma 1)
- ASGR2 (asialoglycoprotein receptor 2)
- ABCC1 (ATP binding cassette subfamily C member 1 (ABCC1 blood group))
